Organism: Homo sapiens
Source: Harmonizome dataset LINCS L1000 CMAP Chemical Perturbation Consensus Signatures
Set type: small molecule perturbation
Association: gene-small molecule associations by differential expression of gene following small molecule perturbation
Measurement: gene expression by L1000 assay

Increased expression (202):
PIGG, MS4A2, MYLIP, NIBAN1, JCHAIN, PDE6B, APTX, INTS9, FMO4, NMBR, TPBG, NFX1, TFPI, DPAGT1, ITGB1, FOXF1, CUTA, DNMBP, ARHGAP24, ACSM3, ITPRID2, CCND3, CCDC25, HOXA2, NUP205,
TAPBPL, PIP4K2A, RET, DYNC1LI2, ATP2C1, MAPK14, EMP3, LGR5, NECAP2, ZNF154, CPA3, PTPRC, ANKS1A, PAAF1, QDPR, G6PC2, AQR, TFPI2, FN3KRP, ARMCX2, DLG1, EFEMP2, C2CD3, NTS, HGF,
MYOF, ARL2, SMARCAL1, MNDA, TBXT, ZNF385D, KCTD14, CAPN6, PSMB9, KCNJ12, ZNF609, WWC3, NMRK1, LRP5L, NPY1R, PIK3C3, HLA-DQA1, APP, SALL1, CHRNA1, CYP2B6, PTK2, HLA-C, PTPRN2, RTF2,
ITM2C, GPR20, ENTREP3, WDR19, AP3B1, KRT1, HNRNPA1, LDLRAP1, DDX27, MELK, CHCHD3, MTO1, CAPN2, SEC14L5, SLC39A2, RPL36AL, PPWD1, ZNF638, ABI3BP, ARHGAP25, PARP4, SMAGP, PLIN2, TBCA, LRRC17,
COPZ1, ZNF280A, HAUS5, GSAP, SLC17A1, MAN2A1, IL1RAPL1, THBD, HTATSF1, KIF5B, SOX11, NEK9, OLFML2A, ECI2, IFNA7, FCGRT, FANCG, ADD3, AMT, CBX7, VCAM1, KCNJ2, TNS2, LITAF, PDE4C,
ERLIN1, FLOT1, GLCE, PTCD2, BIN2, COBL, TAL1, PUM1, DNAI4, ACSL5, PPP1R11, KIR2DL4, MCAM, CSF2RB, GLIPR1, PYCARD, UTP25, KCNH2, MRAP, C11orf21, CNOT1, HMGA2, IFNA17, SORD, PRKCQ,
NEDD4, TMEM131, SLCO2A1, ZKSCAN3, MAPRE1, LARP4B, RGS19, PPP2CB, ABHD6, POLR1HASP, UBE2G1, SLC46A3, ERAP2, ALG8, BTG2-DT, HFE, PARK7, GALNT7, STAM, NEO1, LTB, THNSL2, TCTN3, SCARF1, FAM117A,
DYRK2, AMPD3, SERPINI1, TAS2R14, GLYAT, PUM3, CFAP70, TNC, IL11, TUBB1, ZNF767P, LARP4, GNG11, NPR2, OR7C1, KRCC1, NCK1, BCCIP, AGPAT1, BMS1, SLTM, PAPPA2, KLRG1, WBP1L, TAAR2,
SPRY1, ZFC3H1

Decreased expression (214):
MGAT1, GMNN, ENTPD6, MAPK1IP1L, ATP2B2, PYGB, HACD2, DYRK1B, CSK, DCAF15, PIN1P1, SBF1, DEDD, STAG3, GSTM1, TM4SF5, LOXL1, GTF3C5, THBS1, ETFB, MISP, TMX1, DMRT1, FURIN, MYBL2,
PSMG1, HPRT1, ADAP1, DEAF1, CEBPA, DKKL1, CATSPERZ, LZTS3, FPGS, ACSL1, FUT6, SPTBN2, NFKBIB, GSTM2, KCND2, RHBDD3, RAB2A, PRMT2IP, SH3GLB2, SHC3, IDUA, ZC2HC1A, NAA50, DOCK4, TMEM106B,
GOLPH3, RNF31, SPI1, MTCH2, ERH, IKBKG, CBX8, CTSD, TFRC, VPS4B, CACNA1D, CIRBP, CYP3A5, PDGFB, TOP6BL, DUSP9, MAP1S, RCC1, COL10A1, CACNG4, DMAC2L, CAMK4, PLK3, PITPNB, YBX2,
RAB5A, PIN1, UBQLN3, TMPRSS2, COX5A, ZNF443, GAPDHS, PIP5K1A, DNAJB12, CBX3, INTS1, ZC3H3, CSPG5, AP5S1, E2F1, TERF1, DECR1, CNOT6, FAAP24, SASH3, VCPKMT, DDX4, KDM5C, BRD9, SMCP,
WDR62, RWDD2A, ALS2CL, GPC1, MAP2, COLGALT1, GOLT1B, R3HDM4, BICD1, IZUMO4, FZR1, H2AC25, PLIN1, ITPK1, ERI3, PHF7, ALDH5A1, PPP2R1A, BCL7A, ZNF200, DUSP21, SPATA2L, LYPLA1, ARID5A, AZIN1,
LRP3, TREM1, TRAPPC8, CLEC2D, TRIP10, CCN2, COMP, ZSCAN2, KMT2B, DPYSL3, G3BP1, DHPS, AHI1, ACTA2, RPGRIP1, KLHDC8A, CHSY1, SMARCB1, SMCO4, EDC3, ARL8B, CRIP2, MYT1L, TNP1, B4GALT7,
ZCCHC10, LIMD2, PIK3R2, SLC35C1, MXD3, NRG2, LRRC40, NFIB, PLXNB1, ETS2, SLC6A2, TAGLN, SWAP70, ZNF14, ASIC2, SCN2A, PACS1, SC5D, VAX2, SOCS7, LGR4, PGK2, LANCL2, DAAM1, NBEAL2,
MYBPC3, TRAF4, FRMPD4, SH3GL1, PCIF1, SH2D3A, PRND, BET1L, NR6A1, SNAPC2, SNRNP35, CRB1, MYCNOS, STARD7, HPCAL4, LSR, SLC25A32, DDRGK1, NCS1, TRABD, DENR, CGREF1, DDX25, BICDL1, PLPPR2,
CEP15, SMG6, PDCL, PHLDA2, USP22, NSMF, THOP1, COPE, SNRPB, PPP6R2, AHCY, MIA3, PRM2, LRRC8E

Gene list: BRD-K74382273
